Organism: Homo sapiens
Source: Enrichr library LINCS L1000 Chem Pert Consensus Sigs
Set type: genes differentially expressed after treatment with a drug or compound
Resource: https://maayanlab.cloud/sigcom-lincs/#/Download

Up-regulated or higher (246):
PON3, ANGPT1, SMPDL3A, ZNF91, CCN3, PCNA, DHTKD1, RAB5IF, HSPA1A, TIMP4, EFEMP1, GPX3, HOXB6, SPRED2, MNDA, PLAAT3, IDI1, ANP32E, CMTM6, CITED2, RAD21, PANK3, PPP1CA, AKR1C2, CKS2,
ADH1B, UQCRFS1, ARG1, KBTBD11, OTULINL, FUCA1, NAV3, RCBTB2, ITM2B, CCNG2, TIAM1, HMGCS1, SCD, SPRY2, MGP, FDFT1, PTGER4, IMPA2, ME1, CXCR4, CENPF, TM7SF2, ANXA3, CCL19, TSPAN8,
ABCC5, LGR4, FGL2, RUFY1, CXCL3, DHDDS, CDKN2A, MPPED2, CTSA, CFP, PXDN, PTGER3, C2CD2, CYP51A1, PKM, ADGRG2, MAPK9, HMGB2, IARS2, OGFRL1, APPL2, SPINT2, RIN2, CRISP3, COL4A3,
RBPMS, LCN2, PDZK1IP1, SLC2A3, NID2, UBE2E1, CXCL2, PGAM1, RAB32, MS4A3, TMX4, IRS2, MLXIP, VANGL1, PHLDA1, AZU1, SC5D, GNAQ, CD52, HHEX, GDE1, SVIL, BBOX1, ELANE, DLGAP5,
ADIPOQ, DEGS1, ARL6IP5, ALDH2, CASD1, AZGP1, CSTA, GALNT3, LPAR6, RASSF4, ZNF185, TUFT1, DMXL2, CLEC7A, NRP1, CLEC4A, TYMS, PHYH, TBC1D4, CST3, SNCA, GNA11, ZEB2, PRKAR2B, NPC2,
FZD2, CCNB1, TSPAN6, DHCR7, DENND5A, LXN, PCYOX1, RRM2, S100A4, SQLE, ADI1, HACD1, POSTN, PROM1, PEG10, PFKP, NR2F1, SSBP2, MAP1LC3B, PTPRM, WTAP, WASHC4, PTP4A2, CD9, LTF,
NAMPT, TIMP3, P2RX1, WFS1, SERPINB1, BSPRY, FCER1A, EREG, PLEKHB2, NPY, LILRA2, HOPX, S100A9, RGS1, S100P, STUB1, ADAM22, NHERF1, RTN1, G0S2, CTBP2, PGD, ITGA1, PELI2, VCAN,
STAM, ACSL1, SGCE, SLC14A1, STAP2, C7, DEFA4, KLF11, MSRB2, S100A8, RAB4A, ARL6IP1, MPO, MS4A6A, OPN3, G6PD, HMGB3, MSMO1, NUSAP1, AKR1C1, TFPI2, RAB25, S100A11, TLR4, PRC1,
TMEM164, CLDN4, HBD, DERA, ACADL, INSIG1, AOX1, CCNA2, CLEC10A, LGALS2, RET, RBMS3, CHIC2, DLD, ISL1, TBXA2R, CD55, UBL3, GABRE, NRIP1, ABCC3, CDC20, ASPM, FCN1, NBEA,
TLE4, ADD3, LYZ, AKAP9, OLR1, PLN, TNIP1, KIF20A, P4HTM, ADAMTSL3, RTN3, DCK, KRT19, CD36, ACTR2, YWHAH, PEX11A, COG7, TRRAP, SELENOT, PPARG

Down-regulated or lower (248):
DYNC1I1, CD38, SLC16A1, SLC39A4, HOMER1, PNOC, MDK, MMP1, MT1HL1, TP63, PRAME, STT3A, EGFL6, RUNX3, ALB, CHN1, ARNT2, FADD, GBP1, IFIT3, CLIC5, ESF1, ZBTB38, FN1, WIF1,
CHI3L1, CTTN, ISG15, GMDS, PCK2, MT1M, EIF5B, PAPSS1, OAS2, TM4SF4, GPNMB, SLC25A14, BRD4, STEAP1, LAMA3, AIM2, CFB, LRRFIP1, KRAS, IRF1, GBP2, SERPINA5, SLC30A1, CLEC2B, GYPC,
TSPAN7, BMP6, TNC, SLC39A14, MAGEA3, POLG2, NT5E, E2F5, KRT17, CA2, SF3A2, MUC16, LEPROT, GPX7, FUS, SNAP25, HMGA1, OLFML3, ECI2, UGT2B17, SPARCL1, CRYM, SLC35G2, SLC39A8, MICAL2,
PENK, CD93, C2, CAST, SPHK1, SNX11, TF, KRT5, MX2, CCL4, ADIRF, GJA1, AMMECR1, CFI, EXOSC4, MAOB, RELN, FRZB, TPBG, DIPK1A, GRB7, BEX1, CXADR, PLTP, CCL8,
FXYD3, SEC14L1, FGFR3, MT1X, HSPA2, MAGEA6, DAXX, CCDC92, DRC9, FKBP4, CAMK2N1, IL1R1, CAV1, PEG3, MCTP1, ALDH5A1, CASP10, MYRF, SORBS3, TDO2, BBX, NUDCD3, DEFA5, AHNAK, BST2,
IGF1, ACKR3, C2CD5, IFI27, APOD, GOLIM4, FEZ1, MT1E, MT2A, METRN, APOH, FGFR2, EIF5A, COQ8A, ARL4A, HILPDA, SEL1L3, SPON2, VDR, CD163, BGN, APOC2, PSAT1, ADH5, SLC7A8,
GRIA2, THBS3, PDLIM1, VDAC1, PSMB8, MMP3, MT1F, SERPINA3, CHN2, ALCAM, RTP4, C1R, A2M, HLA-DOB, FMOD, SEPHS2, CXCL10, FKBP11, RGS3, UGT2B15, OXTR, TNFAIP6, VWF, TPD52, ESR1,
ENPP1, IDO1, SCG5, PPIF, SQOR, FAH, SH3BGRL, BRD2, MSN, GREM1, SLC38A1, LAMP3, DNAJA3, TAP1, TAC1, SELENOW, CRABP1, DCPH1, SLAMF7, XCL1, ABLIM1, NRN1, MRPS16, SFN, IFITM2,
MT1H, RNASE1, SP110, SERPINA1, COL7A1, NES, SMAD3, AQP1, MRPS28, CBX1, RND3, KCNJ2, SEMA4C, ISG20, RASIP1, MMP10, DEFA6, ETNK1, XK, CCL18, BIK, COL18A1, IL6R, ZW10, IFIT1,
KRT14, MIA, ITGA10, SPON1, EAF2, MFHAS1, LAP3, NOAZFP, PGC, MT1G, PAK1, PCSK1, CLCA1, NUDT11, ST6GALNAC2, IFITM1, ITIH2, POPDC3, MSX1, RSAD2, RCAN1, IL13RA2, MAPKAPK2

Gene set: Ibutilide
